Organism: Homo sapiens
Source: Enrichr library LINCS L1000 Chem Pert
Set type: genes differentially expressed after treatment with a drug or compound
Resource: https://clue.io/

Up-regulated or higher (15):
- AKR1C3 (aldo-keto reductase family 1 member C3)
- NAXD (NAD(P)HX dehydratase)
- CFAP45 (cilia and flagella associated protein 45)
- AFM (afamin)
- LSM14A (LSM14A mRNA processing body assembly factor)
- GGA2 (golgi associated, gamma adaptin ear containing, ARF binding protein 2)
- ABL1 (ABL proto-oncogene 1, non-receptor tyrosine kinase)
- NR3C1 (nuclear receptor subfamily 3 group C member 1)
- CYP51A1 (cytochrome P450 family 51 subfamily A member 1)
- NOTCH1 (notch receptor 1)
- OCEL1 (occludin/ELL domain containing 1)
- CMAS (cytidine monophosphate N-acetylneuraminic acid synthetase)
- PIP4K2A (phosphatidylinositol-5-phosphate 4-kinase type 2 alpha)
- HTR2C (5-hydroxytryptamine receptor 2C)
- ATXN1 (ataxin 1)

Down-regulated or lower (11):
AKT1 CDKN2D CHRNA4 DYNC1LI2 GTF2E2 NCK2 PAK4 PIGB PKIG PROS1 SCARB1

Set: CPC014 VCAP 6H-BRD-K19540840-10.0
